# LJP005 BT20 24H-GSK-690693-0.37

Organism: Homo sapiens
Source: Enrichr library LINCS L1000 Chem Pert
Set type: genes differentially expressed after treatment with a drug or compound
Resource: https://clue.io/

Up-regulated or higher (26):
- CTSB (cathepsin B)
- DMD (dystrophin)
- BCL6 (BCL6 transcription repressor)
- H1-2 (H1.2 linker histone, cluster member)
- ERBB3 (erb-b2 receptor tyrosine kinase 3)
- FST (follistatin)
- TGIF1 (TGFB induced factor homeobox 1)
- ADD3 (adducin 3)
- MTSS1 (MTSS I-BAR domain containing 1)
- GLUL (glutamate-ammonia ligase)
- SCGB2A1 (secretoglobin family 2A member 1)
- LGALS8 (galectin 8)
- FOXO4 (forkhead box O4)
- DAB2 (DAB adaptor protein 2)
- H2BC5 (H2B clustered histone 5)
- SORL1 (sortilin related receptor 1)
- PLIN2 (perilipin 2)
- ABCA1 (ATP binding cassette subfamily A member 1)
- CFB (complement factor B)
- KCNMA1 (potassium calcium-activated channel subfamily M alpha 1)
- LPXN (leupaxin)
- TMT1A (thiol methyltransferase 1A)
- ESR1 (estrogen receptor 1)
- CP (ceruloplasmin)
- PIK3C3 (phosphatidylinositol 3-kinase catalytic subunit type 3)
- SELENOP (selenoprotein P)

Down-regulated or lower (17):
GATA3, TSPAN7, ATG3, LIMCH1, BZW2, SFN, S100A9, CENPU, PROM1, RRM2, PGD, NPY, S100A7, PRMT1, CAV2, AKR1B10, S100A8
